MCF7 DROXINOSTAT 10UM 24H
Homo sapiens, Enrichr library Sciplex Drug Perturbation Signatures 2025

Set type: genes differentially expressed after treatment with a drug or compound
Resource: https://jaspar.elixir.no/

Up-regulated or higher (499):
AAK1, AATF, ABCA5, ABI1, ABI2, ABL2, ACAP2, ADCY1, ADGRG6, ADGRV1, AGAP1, AGR2, AK7, AKAP10, AKAP9, AMZ1, ANK3, ANKAR, ANKIB1, ANKS1B, ANO10, APP, APPBP2, ARB2A, AREG,
ARFGEF1, ARID1A, ARID2, ARID3A, ARL15, ARL6IP6, ARMC9, ARPC2, ARSD, ARSG, ATG7, ATP11C, ATP13A3, ATP2B1, ATP9A, ATRN, ATRNL1, ATXN3, AVPI1, BAZ1A, BAZ1B, BCAS1, BCAS3, BICRAL, BLTP3A,
BMP7, BPNT2, BRCA2, BRD4, BRWD1, CACUL1, CALCR, CASTOR2, CCDC125, CCDC170, CCDC91, CCND3, CCSER1, CD24, CD276, CD44, CD9, CDC42BPA, CDV3, CELSR1, CEP350, CERS6, CHD4, CHD6, CHD8,
CLASP2, CLDN3, CLSTN1, CLTC, CMTM4, CNNM2, CNST, COBL, COL12A1, COX5B, CRTC1, CSDE1, CSE1L, CSNK2A2, CSPP1, CTBP2, CTNNA1, CTSD, CUEDC1, CYB5D2, CYP1B1, DAG1, DDX17, DECR1, DHDDS,
DHX36, DIAPH1, DIP2B, DIP2C, DMXL1, DNAAF9, DNAJC16, DNM1, DNM2, DSCAM, DSPP, DST, DYNC1H1, ELOVL6, ELP2, EMB, EMC3, ENOSF1, EPS8, ERBB4, ERBIN, ERC2, ERMP1, ESCO1, EXOC4,
EZH2, FAM133B, FANCI, FBXL5, FBXW8, FCHSD2, FDPS, FGF12, FIGN, FKBP11, FLII, FLNB, FMN1, FNBP4, FOXP1, FTH1, FXYD3, FZR1, GALNT10, GALNT6, GATA3, GFOD2, GIGYF2, GIT2, GLCCI1,
GLRA3, GLUL, GNAQ, GOLGA8B, GPBP1L1, GPD2, GPHN, GREB1, GTF2IRD1, HDGFL3, HEATR6, HECTD1, HIBADH, HIBCH, HIPK2, HIVEP3, HM13, HMCN1, HMGCR, HMGN1, HMMR, HNRNPDL, HNRNPR, HOMER2, HSP90B1,
HSPA5, HSPA9, IARS2, IFT140, IGFBP5, IMMP2L, INPP4B, INSR, ITPRID2, JARID2, JMJD1C, KANSL1, KDELR1, KDM5B, KHDRBS1, KIDINS220, KIF16B, KLHL24, KLHL8, KMT2C, KMT5B, KRT10, KRTAP11-1, KSR2, KTN1,
LAMP2, LARP1, LATS1, LDLRAD4, LGALS3, LIMS1, LMAN2L, LMBR1, LMBRD1, LPCAT1, LRIG1, LRP1B, MACROD2, MAD1L1, MAGED1, MAGI3, MAML3, MAN2A1, MAP2K4, MAP3K2, MAP3K20, MAP3K3, MAPK6, MARCHF7, MARK4,
MAST2, MAVS, MBD4, MDM4, MED25, MGMT, MGP, MICU2, MIPOL1, MKI67, MLLT3, MMP16, MNAT1, MPP2, MTG2, MTHFD1, MTREX, MYO6, MYO9A, N4BP2L2, NAALADL2, NADK, NARS2, NCEH1, NCKAP5,
NEBL, NECAB1, NEK7, NKAIN1, NOS1AP, NPEPPS, NPM1, NRG3, NUDCD3, NUFIP2, NVL, OCIAD1, OFD1, OGA, P4HB, PAN3, PAPSS1, PARD3, PARD6B, PARN, PARP4, PAXBP1, PBX1, PBX3, PDE8A,
PDIA4, PDXK, PEAK1, PERP, PHACTR4, PHC3, PI4KB, PIGB, PIK3C2A, PIP5K1A, PKD1, PKP4, PLCB4, PLEKHA6, PLOD2, PNKD, PNPLA7, POLE2, POLG2, PPA2, PPP4R3A, PRLR, PRPF38B, PRRC2C, PRRT3,
PTPN1, PTPN13, PTPN2, QRICH1, R3HDM2, RAB11FIP3, RAB31, RALGAPA1, RALGAPA2, RALGAPB, RANBP17, RARS1, RB1, RBFOX2, RBM4, RBM6, RBMS1, RBMX, RERE, RERG, RFC3, RHPN2, RIN2, RNASE3, RNF121,
RNF130, RNF149, RNF38, RNF43, RNMT, ROCK1, ROCK2, RPL13A, RPL14, RPL34, RPL37A, RPLP2, RPN2, RPS17, RPS2, RPS24, RPS3A, RPS4X, RPS6, RPS6KA3, RPS6KB1, RPS8, RPS9, RPSA, RSL24D1,
RSRC1, SACK1B, SCD, SCFD1, SCMH1, SCUBE2, SECISBP2L, SEMA3C, SEMA5A, SERPINA3, SESN1, SETD2, SFMBT2, SFXN4, SGCG, SGMS1, SH3BP5, SH3D19, SH3GLB2, SIDT1, SLC16A6, SLC25A21, SLC25A43, SLC2A13, SLC38A1,
SLC39A6, SLC4A7, SLC6A14, SLC7A2, SLC9A7, SLCO3A1, SMARCC1, SNX24, SNX29, SP3, SP8, SPECC1, SPIDR, SPIRE1, SPPL3, SPSB1, SPTBN1, SPTSSB, SQLE, SREBF2, SSH2, ST7L, STAG2, STAU2, STC2,
STK24, STK38, STRBP, STX3, SUCO, SUGP2, SYCP2, SYNE2, SYNE4, SYT1, TACC2, TAF4, TANC2, TATDN1, TBC1D31, TBC1D5, TBC1D9B, TC2N, TCF12, TCF7L1, TECPR2, TET2, TET3, TEX10, TFF1,
THBS1, THOC2, THRB, THSD4, TLK1, TMBIM6, TMC4, TMCC1, TMEM123, TMEM131, TMEM168, TMEM64, TMLHE, TNFRSF11B, TNRC18, TNRC6A, TRAM2, TRERF1, TRIO, TRIQK, TRMT2B, TTC3, TTC39B, TUBA1A, TXNDC16,
TXNIP, UBE2E2, UBE2I, UBE2R2, UBR3, UBTF, UBXN4, UCK2, UFL1, UQCC1, USP22, USP32, USP34, USP6NL, UTP18, UTRN, VAV2, VCF1, VEZT, VPS45, VRK2, WDFY1, WDR11, WDR20, WDR26,
WDR33, WDR43, WIPI1, XPO1, XPO6, XRN1, YIPF4, YME1L1, YWHAQ, YY1, YY1AP1, ZCCHC7, ZDHHC20, ZMYM2, ZMYM4, ZMYND8, ZNF124, ZNF138, ZNF251, ZNF280D, ZNF292, ZNF562, ZNF804B, ZNF83

Down-regulated or lower (499):
AAGAB, ABHD18, ABL1, ABR, ACTG1, ACTN4, ADAM10, ADAMTS19, ADAR, ADD1, ADIPOR2, AFF4, AFG2A, AGFG1, AK1, AKAP13, ALCAM, AMMECR1, ANP32B, AP1S1, AP2B1, AP2M1, AP3D1, APLP2, ARHGAP1,
ARHGAP11B, ARRB1, ASH1L, ASPM, ATP6V1A, ATXN1, ATXN2, AZIN1, BAIAP2L1, BCAS4, BDP1, BICD1, BIN3, BLTP2, BMPR1A, BMPR2, BPTF, BRAF, BRCA1, BRK1, BRMS1L, BSG, BTRC, CA12, CACNG4,
CAMSAP2, CAPNS1, CBFA2T3, CCDC142, CCNB1, CCND1, CCNI, CCT2, CD164, CD59, CD63, CD81, CDC123, CDIN1, CDK13, CDK4, CDK6, CEBPZOS, CEMIP2, CENPN, CENPP, CHD1L, CHLSN, CLIC1, CLIP1,
COP1, COPE, CORO1B, COX6A1, CRK, CSRP1, CTSB, CXXC5, CYB561, CYBA, DAGLB, DARS1, DCAF10, DCDC2, DDTL, DDX56, DENND1A, DENR, DGKZ, DIAPH3, DIDO1, DLC1, DLG5, DNAJB1, DNAJC5,
DOP1B, DSTN, DTNA, DYNC1LI1, E2F3, EDF1, EEF1A2, EEF2, EIF2AK2, EIF4G3, EIF6, ELF2, ELL2, ELOF1, EMCN, ENO1, ENSA, EP400, EPB41L2, EPCAM, EPHA4, ESPN, ESR1, ESRP1, ESYT1,
ETF1, ETFA, EXOC6B, EXOC7, EZR, FAM120A, FBH1, FBXL17, FLNA, FNDC3B, FOXC1, FRK, FRMD5, FTSJ3, FUT8, FZD6, GADD45GIP1, GALNT2, GAPDH, GCFC2, GDE1, GFRA1, GLG1, GMNN, GNA11,
GNA12, GNAI3, GNAS, GPC6, GPER1, GPR107, GPS1, GREB1L, GSE1, GSK3B, GTF3C1, GTF3C4, GULP1, H1-10, H3-3B, H4C3, HACD2, HACD3, HDHD3, HDLBP, HELZ2, HIF1A, HMGB1, HNRNPAB, HNRNPF,
HNRNPUL1, HS6ST3, HSDL2, HSP90AA1, HSPA1A, HSPB1, ICMT, IDE, IFI6, IGF1R, IGSF3, ILRUN, INO80, IRS2, ISG15, ITGAV, ITPKC, ITPR2, JUP, KANSL3, KCNK6, KDM2A, KIF1B, KIF21A, KIF5B,
KLF6, KLHL22, KNL1, KPNA4, KPNA6, KRT18, KRT19, KRT8, KRT80, LARGE1, LARP4B, LATS2, LCORL, LGALS3BP, LLGL2, LMNA, LNX2, LOC112694756, LPGAT1, M6PR, MACF1, MAP4K4, MAPK1IP1L, MAPKAPK2, MAZ,
MBOAT7, MCM3AP, MCU, MDM2, MDN1, MECOM, MED13, MED29, MEF2A, MIA3, MIDEAS, MIS18BP1, MLXIP, MORC2, MRPL13, MRPL30, MRPL37, MRPL41, MRPS11, MRPS27, MRPS34, MSI2, MTCL2, MVD, MYBL2,
MYH9, MYO16, MYO5A, MYOF, NASP, NAV1, NECTIN2, NEDD4L, NETO2, NF1, NF2, NFATC2IP, NFIB, NHERF1, NHP2, NOTCH3, NPC1, NPLOC4, NPTN, NR1H2, NR2F2, NR4A3, NRIP1, NRP1, NSD2,
NUDC, NUMB, OAZ1, ORC4, OXNAD1, PAFAH1B1, PARD3B, PARK7, PATJ, PAWR, PCCA, PCSK1N, PDS5B, PDZRN3, PI4KA, PIGT, PIP4K2A, PKM, PLCB1, PLEC, PLEKHA7, PLK2, PLXNB2, PODXL, POLA2,
POLR2L, POTEF, PPDPF, PPIL2, PPL, PPM1D, PPM1H, PPP1CA, PPP1R13B, PPP2R2C, PPP2R5C, PPP2R5E, PPP3CA, PRDX1, PRDX5, PRKDC, PRKG1, PRR11, PSD3, PSMA7, PSMB7, PSMC5, PSMD2, PSMD8, PTBP2,
PTDSS1, PTGES2, PTGES3, PTMS, PUM2, RAB11FIP1, RAB2A, RABGAP1L, RABL6, RAD51B, RAI1, RANGAP1, RAP1B, RAP1GDS1, RAPGEF1, RBM39, RBM8A, RFWD3, RFX3, RGS3, RGS6, RHEB, RILPL1, RNF13, RNF216,
RORA, RPL12, RPL23A, RPL27A, RPL30, RPL31, RPL36A, RPL37, RPLP1, RPS11, RPS14, RPS15, RPS15A, RPS18, RPS19, RPTOR, RRP12, RSF1, RTF2, RTN4RL1, RUNX1, S100A11, SAP30BP, SARS2, SCAMP2,
SCD5, SDK1, SEC31A, SEPTIN6, SERF2, SERP1, SETDB1, SEZ6L2, SFPQ, SFXN2, SHROOM3, SIN3A, SIPA1L1, SKA2, SLC25A1, SLC35D2, SLC35E1, SLX4IP, SMARCA5, SMC4, SMYD3, SND1, SNRPB, SNRPD2, SOX4,
SPATS2, SPTAN1, SPTLC2, SQSTM1, SRGAP2, SRPK1, SRPK2, SRSF4, SSR1, SSR4, ST3GAL1, STARD10, STAT1, STMN1, STOX2, SUPT3H, SUZ12, SVIL, SYAP1, SYNJ2, SYTL2, TAF15, TAF3, TAPBP, TASOR2,
TAX1BP1, TBC1D14, TBC1D8, TBC1D9, TBL1X, TCF25, TENM3, THRAP3, TIMP3, TMEM164, TMTC2, TNKS2, TOM1L2, TOP1, TOP2A, TOP2B, TOX4, TPD52L1, TPI1, TPM3, TPM4, TRAM1, TRAPPC9, TRIM24, TRIM41,
TRUB2, TTC28, TUBA1B, TUBB, TUFM, TXN2, UBA1, UBB, UBC, UBE2B, UBE2M, UCP2, UGDH, UPF1, USP43, USP45, USP9X, VASP, VAV3, VCL, VDAC2, VIRMA, VPS72, VTA1, WASHC5,
WDR82, WEE1, WWOX, XBP1, XRCC6, YAP1, YTHDF2, YWHAB, YWHAE, YWHAG, YWHAZ, ZBTB35, ZBTB4, ZDHHC12, ZFHX3, ZFP36L1, ZFP36L2, ZMYM1, ZNF106, ZNF451, ZNF652, ZNRF1, ZNRF3, ZSWIM6
